# ML264_NCI-H2030

Organism: Homo sapiens
Source: Harmonizome dataset Tahoe Therapeutics Tahoe 100M Perturbation Atlas
Set type: drug perturbation
Association: gene-drug perturbation associations by differential expression of gene following drug perturbation
Measurement: gene expression by RNA-seq

ML264 perturbation in NCI-H2030 cell line (Tahoe Therapeutics)

Increased expression (100):
- AKAP12 (A-kinase anchoring protein 12)
- MT2A (metallothionein 2A)
- MCL1 (MCL1 apoptosis regulator, BCL2 family member)
- PDE4D (phosphodiesterase 4D)
- HNRNPA2B1 (heterogeneous nuclear ribonucleoprotein A2/B1)
- TM4SF1 (transmembrane 4 L six family member 1)
- PITPNC1 (phosphatidylinositol transfer protein cytoplasmic 1)
- HSP90AB1 (heat shock protein 90 alpha family class B member 1)
- HSPA5 (heat shock protein family A (Hsp70) member 5)
- ELL2 (elongation factor for RNA polymerase II 2)
- PLOD2 (procollagen-lysine,2-oxoglutarate 5-dioxygenase 2)
- ZSWIM6 (zinc finger SWIM-type containing 6)
- ASPH (aspartate beta-hydroxylase)
- ITGB1 (integrin subunit beta 1)
- THSD4 (thrombospondin type 1 domain containing 4)
- GAPDH (glyceraldehyde-3-phosphate dehydrogenase)
- WWOX (WW domain containing oxidoreductase)
- TFPI2 (tissue factor pathway inhibitor 2)
- HSP90B1 (heat shock protein 90 beta family member 1)
- SMOC1 (SPARC related modular calcium binding 1)
- DOCK4 (dedicator of cytokinesis 4)
- SAMD4A (sterile alpha motif domain containing 4A)
- PM20D1 (peptidase M20 domain containing 1)
- GLS2 (glutaminase 2)
- SOD2 (superoxide dismutase 2)
- FAM107B (family with sequence similarity 107 member B)
- PYGL (glycogen phosphorylase L)
- HSPA8 (heat shock protein family A (Hsp70) member 8)
- IMMP2L (inner mitochondrial membrane peptidase subunit 2)
- ROBO2 (roundabout guidance receptor 2)
- WAC (WW domain containing adaptor with coiled-coil)
- HIVEP2 (HIVEP zinc finger 2)
- HNRNPA1 (heterogeneous nuclear ribonucleoprotein A1)
- RRM2 (ribonucleotide reductase regulatory subunit M2)
- ITGA2 (integrin subunit alpha 2)
- TPT1 (tumor protein, translationally-controlled 1)
- MACF1 (microtubule actin crosslinking factor 1)
- IGFBP3 (insulin like growth factor binding protein 3)
- EEF1A1 (eukaryotic translation elongation factor 1 alpha 1)
- TAF15 (TATA-box binding protein associated factor 15)
- NFAT5 (nuclear factor of activated T cells 5)
- HNRNPH1 (heterogeneous nuclear ribonucleoprotein H1)
- IER3 (immediate early response 3)
- ZEB1 (zinc finger E-box binding homeobox 1)
- APLP2 (amyloid beta precursor like protein 2)
- ATXN1 (ataxin 1)
- AGAP1 (ArfGAP with GTPase domain, ankyrin repeat and PH domain 1)
- STC1 (stanniocalcin 1)
- ZFAND3 (zinc finger AN1-type containing 3)
- BMP6 (bone morphogenetic protein 6)
- SPTBN1 (spectrin beta, non-erythrocytic 1)
- TPM3 (tropomyosin 3)
- FUS (FUS DNA/RNA binding protein)
- ARHGAP26 (Rho GTPase activating protein 26)
- GRAMD1B (GRAM domain containing 1B)
- DNAJC5 (DnaJ heat shock protein family (Hsp40) member C5)
- RCOR1 (REST corepressor 1)
- POLR2A (RNA polymerase II subunit A)
- RPS8 (ribosomal protein S8)
- UBR5 (ubiquitin protein ligase E3 component n-recognin 5)
- RAD51B (RAD51 paralog B)
- SNX14 (sorting nexin 14)
- DOCK5 (dedicator of cytokinesis 5)
- DYNC1H1 (dynein cytoplasmic 1 heavy chain 1)
- PFKFB3 (6-phosphofructo-2-kinase/fructose-2,6-biphosphatase 3)
- ITGA6 (integrin subunit alpha 6)
- CUL3 (cullin 3)
- INTS6 (integrator complex subunit 6)
- CTSL (cathepsin L)
- RABGEF1 (RAB guanine nucleotide exchange factor 1)
- SPRED2 (sprouty related EVH1 domain containing 2)
- BRD2 (bromodomain containing 2)
- ABL2 (ABL proto-oncogene 2, non-receptor tyrosine kinase)
- CALR (calreticulin)
- MYH9 (myosin heavy chain 9)
- NUMB (NUMB endocytic adaptor protein)
- EIF4A2 (eukaryotic translation initiation factor 4A2)
- FNDC3B (fibronectin type III domain containing 3B)
- SFPQ (splicing factor proline and glutamine rich)
- KIF5B (kinesin family member 5B)
- RPS29 (ribosomal protein S29)
- GOLGB1 (golgin B1)
- PPP1R15A (protein phosphatase 1 regulatory subunit 15A)
- EPAS1 (endothelial PAS domain protein 1)
- CALM1 (calmodulin 1)
- NAP1L1 (nucleosome assembly protein 1 like 1)
- CANX (calnexin)
- CMIP (c-Maf inducing protein)
- SERINC3 (serine incorporator 3)
- GFPT1 (glutamine--fructose-6-phosphate transaminase 1)
- DST (dystonin)
- PDIA3 (protein disulfide isomerase family A member 3)
- PHLDB2 (pleckstrin homology like domain family B member 2)
- ANKRD11 (ankyrin repeat domain 11)
- RPS12 (ribosomal protein S12)
- CALM2 (calmodulin 2)
- MGAT5 (alpha-1,6-mannosylglycoprotein 6-beta-N-acetylglucosaminyltransferase)
- CTNNA1 (catenin alpha 1)
- MED13 (mediator complex subunit 13)
- TFPI (tissue factor pathway inhibitor)

Decreased expression (100):
TXNRD1, IGF2, TMSB10, HSP90AA1, HDAC9, ERBIN, SLC38A2, VIM, FTL, POTEF, CITED2, PFN1, SRGAP1, S100A6, RHOA, BICC1, RASAL2, ARHGEF12, CYP1B1, ACACA, TPD52, ARHGEF28, ANKRD28, KCNQ5, MKLN1,
WDR43, PAWR, CHN1, THBS1, FAM168A, FGB, TAF1D, ACTG1, DENND4A, BHLHE40, UTRN, WBP11, IGFBP4, KMT2E, MBNL1, USP3, RERE, RBPJ, MAP3K5, KLF6, XRCC5, HMGA1, CAMK2D, EGFR, SEMA3A,
TMEM123, CHD9, SPIDR, RPS21, AHR, NOLC1, NQO1, KHDC4, RBM25, OSBPL9, EYA4, NAMPT, SF3B2, MTHFD1L, GULP1, TBC1D19, TBC1D5, MYL12B, SCD, LAPTM4A, PTEN, BABAM2, AK1, ILF2, WIPF2,
TBL1XR1, BASP1, EFNA5, RHEB, PKM, CCNL1, MTF2, PTK2, IST1, RPL34, SLC38A1, RPL32, TES, BMPR1B, ARHGAP17, SRRM1, ECT2, COG5, GNA13, RBM8A, RPL18, WDR36, RNF145, TAGLN2, DDX56
